Organism: Homo sapiens
Source: Enrichr library LINCS L1000 Chem Pert
Set type: genes differentially expressed after treatment with a drug or compound
Resource: https://clue.io/

Up-regulated or higher (60):
- TDRD3 (tudor domain containing 3)
- PROS1 (protein S)
- CPD (carboxypeptidase D)
- CLCNKB (chloride voltage-gated channel Kb)
- ABCA1 (ATP binding cassette subfamily A member 1)
- ANKRD12 (ankyrin repeat domain 12)
- VPS26C (VPS26 endosomal protein sorting factor C)
- IL16 (interleukin 16)
- ERGIC3 (ERGIC and golgi 3)
- CAPRIN1 (cell cycle associated protein 1)
- LOXL1 (lysyl oxidase like 1)
- MISP (mitotic spindle positioning)
- ADH5 (alcohol dehydrogenase 5 (class III), chi polypeptide)
- DTNA (dystrobrevin alpha)
- LAMB3 (laminin subunit beta 3)
- PLCE1 (phospholipase C epsilon 1)
- DPYSL4 (dihydropyrimidinase like 4)
- SYNGR3 (synaptogyrin 3)
- NCK1 (NCK adaptor protein 1)
- CASKIN2 (CASK interacting protein 2)
- ADAMTS8 (ADAM metallopeptidase with thrombospondin type 1 motif 8)
- CLN3 (CLN3 lysosomal/endosomal transmembrane protein, battenin)
- ALDOB (aldolase, fructose-bisphosphate B)
- NYX (nyctalopin)
- CDHR1 (cadherin related family member 1)
- ARHGAP19 (Rho GTPase activating protein 19)
- CYP1A2 (cytochrome P450 family 1 subfamily A member 2)
- RENBP (renin binding protein)
- NPRL3 (NPR3 like, GATOR1 complex subunit)
- PTK2B (protein tyrosine kinase 2 beta)
- USP7 (ubiquitin specific peptidase 7)
- AMDHD2 (amidohydrolase domain containing 2)
- EI24 (EI24 autophagy associated transmembrane protein)
- CACNA1I (calcium voltage-gated channel subunit alpha1 I)
- C1orf56 (chromosome 1 open reading frame 56)
- HAVCR1 (hepatitis A virus cellular receptor 1)
- RASA1 (RAS p21 protein activator 1)
- BNC2 (basonuclin zinc finger protein 2)
- MBNL2 (muscleblind like splicing regulator 2)
- CCL17 (C-C motif chemokine ligand 17)
- SMC1A (structural maintenance of chromosomes 1A)
- ITGB1 (integrin subunit beta 1)
- NOX4 (NADPH oxidase 4)
- ADA (adenosine deaminase)
- ERLIN1 (ER lipid raft associated 1)
- MYCBP (MYC binding protein)
- NR0B2 (nuclear receptor subfamily 0 group B member 2)
- TMEM258 (transmembrane protein 258)
- ITIH4 (inter-alpha-trypsin inhibitor heavy chain 4)
- ZZZ3 (zinc finger ZZ-type containing 3)
- USP14 (ubiquitin specific peptidase 14)
- GP2 (glycoprotein 2)
- GRIN1 (glutamate ionotropic receptor NMDA type subunit 1)
- OGFOD2 (2-oxoglutarate and iron dependent oxygenase domain containing 2)
- CD81 (CD81 molecule)
- TG (thyroglobulin)
- LYRM1 (LYR motif containing 1)
- ZZEF1 (zinc finger ZZ-type and EF-hand domain containing 1)
- OAZ2 (ornithine decarboxylase antizyme 2)
- EP300 (EP300 lysine acetyltransferase)

Down-regulated or lower (81):
AFM, ZNHIT2, CTNNA1, DENND3, CLDN18, BCL6, AASDHPPT, ASGR2, ARMH3, PIN1, APOC4, CHI3L1, BECN1, CETN3, CDK10, FBXW10B, DNAJC2, ABCD1, HEMK1, OTUB1, COMT, TPD52L2, ARL4C, ZNF79, ADAMTSL3,
CLASP2, CHD3, LOC100508797, PSME2, CYP2D6, HADH, ZNF783, BLOC1S1, EML3, ZNF287, GHITM, MTCL1, KHDC4, BABAM2, FOXN1, GALNT3, BCL7A, LSR, FBRS, BAIAP3, SATB1, CCT8, CHRNG, ATN1, WASHC4,
DDX19A, DAXX, ZNHIT3, CAPNS1, B4GALT3, CPNE3, CMPK1, CASP10, GNG11, ZNHIT6, AKR1D1, IL1R1, DBP, GATA4, CNGB1, OPLAH, CIB2, HESX1, CCDC81, MIF, CD207, CACNB1, GDPD5, MNAT1, KAT6A,
SMARCA4, SKIC2, ACTB, RALA, PLXND1, ELK1

Set: CPC008 MCF7 24H-BRD-K70918941-10.0
